# trichostatin A-4526

Organism: Homo sapiens
Source: Harmonizome dataset CMAP Signatures of Differentially Expressed Genes for Small Molecules
Set type: small molecule perturbation
Association: gene-small molecule associations by differential expression of gene following small molecule perturbation
Measurement: gene expression by microarray

Increased expression (99):
- LOXL3 (lysyl oxidase like 3)
- SCN11A (sodium voltage-gated channel alpha subunit 11)
- FRS3 (fibroblast growth factor receptor substrate 3)
- TLR4 (toll like receptor 4)
- PCYT1A (phosphate cytidylyltransferase 1A, choline)
- SLC12A5 (solute carrier family 12 member 5)
- SIX3 (SIX homeobox 3)
- BAGE (B melanoma antigen)
- NRP2 (neuropilin 2)
- CASP10 (caspase 10)
- GPNMB (glycoprotein nmb)
- SPTBN5 (spectrin beta, non-erythrocytic 5)
- PPP4R4 (protein phosphatase 4 regulatory subunit 4)
- FBXO22 (F-box protein 22)
- ICA1 (islet cell autoantigen 1)
- LY96 (lymphocyte antigen 96)
- IL12RB1 (interleukin 12 receptor subunit beta 1)
- FGF1 (fibroblast growth factor 1)
- SLC16A3 (solute carrier family 16 member 3)
- TIMELESS (timeless circadian regulator)
- MYOC (myocilin)
- SLC10A2 (solute carrier family 10 member 2)
- UBE2I (ubiquitin conjugating enzyme E2 I)
- NYNRIN (NYN domain and retroviral integrase containing)
- KHDRBS2 (KH RNA binding domain containing, signal transduction associated 2)
- TM4SF1 (transmembrane 4 L six family member 1)
- HES2 (hes family bHLH transcription factor 2)
- HPGDS (hematopoietic prostaglandin D synthase)
- ATF6B (activating transcription factor 6 beta)
- SCEL (sciellin)
- CISH (cytokine inducible SH2 containing protein)
- ATXN7L1 (ataxin 7 like 1)
- FLT4 (fms related receptor tyrosine kinase 4)
- JAG1 (jagged canonical Notch ligand 1)
- BRINP2 (BMP/retinoic acid inducible neural specific 2)
- IL15 (interleukin 15)
- MN1 (MN1 proto-oncogene, transcriptional regulator)
- VAV3 (vav guanine nucleotide exchange factor 3)
- PEX16 (peroxisomal biogenesis factor 16)
- IGHG1 (immunoglobulin heavy constant gamma 1 (G1m marker))
- CCDC40 (coiled-coil domain 40 molecular ruler complex subunit)
- TNFSF9 (TNF superfamily member 9)
- GREB1L (GREB1 like retinoic acid receptor coactivator)
- DKK3 (dickkopf Wnt signaling pathway inhibitor 3)
- KSR1 (kinase suppressor of ras 1)
- OGFR (opioid growth factor receptor)
- BUB1 (BUB1 mitotic checkpoint serine/threonine kinase)
- CSHL1 (chorionic somatomammotropin hormone like 1)
- THNSL1 (threonine synthase like 1)
- CYP2A6 (cytochrome P450 family 2 subfamily A member 6)
- DCTN2 (dynactin subunit 2)
- KAZALD1 (Kazal type serine peptidase inhibitor domain 1)
- ITM2A (integral membrane protein 2A)
- TBC1D30 (TBC1 domain family member 30)
- ACSBG1 (acyl-CoA synthetase bubblegum family member 1)
- ADAM23 (ADAM metallopeptidase domain 23)
- ID4 (inhibitor of DNA binding 4)
- GK (glycerol kinase)
- PRSS12 (serine protease 12)
- SIGLEC6 (sialic acid binding Ig like lectin 6)
- FGFR1 (fibroblast growth factor receptor 1)
- HDAC11 (histone deacetylase 11)
- CEP162 (centrosomal protein 162)
- B3GNT3 (UDP-GlcNAc:betaGal beta-1,3-N-acetylglucosaminyltransferase 3)
- PDE6B (phosphodiesterase 6B)
- HTR7 (5-hydroxytryptamine receptor 7)
- SLC22A14 (solute carrier family 22 member 14)
- LILRA2 (leukocyte immunoglobulin like receptor A2)
- KRT34 (keratin 34)
- ADAP2 (ArfGAP with dual PH domains 2)
- HBS1L (HBS1 like translational GTPase)
- CGA (glycoprotein hormones, alpha polypeptide)
- TTC38 (tetratricopeptide repeat domain 38)
- SOS2 (SOS Ras/Rho guanine nucleotide exchange factor 2)
- BMP1 (bone morphogenetic protein 1)
- BTG2 (BTG anti-proliferation factor 2)
- TMEM212 (transmembrane protein 212)
- DGKQ (diacylglycerol kinase theta)
- GMPR (guanosine monophosphate reductase)
- NRCAM (neuronal cell adhesion molecule)
- HESX1 (HESX homeobox 1)
- CASP1 (caspase 1)
- CDKL1 (cyclin dependent kinase like 1)
- APBB2 (amyloid beta precursor protein binding family B member 2)
- PTPRH (protein tyrosine phosphatase receptor type H)
- FLT1 (fms related receptor tyrosine kinase 1)
- NQO1 (NAD(P)H quinone dehydrogenase 1)
- TRPC1 (transient receptor potential cation channel subfamily C member 1)
- LIFR (LIF receptor subunit alpha)
- HRG (histidine rich glycoprotein)
- ALG12 (ALG12 alpha-1,6-mannosyltransferase)
- PYY (peptide YY)
- PDGFRA (platelet derived growth factor receptor alpha)
- ELN (elastin)
- MRPL41 (mitochondrial ribosomal protein L41)
- SLC22A1 (solute carrier family 22 member 1)
- FGF5 (fibroblast growth factor 5)
- DPY19L1 (dpy-19 like C-mannosyltransferase 1)
- CLDN1 (claudin 1)

Decreased expression (99):
ACBD4, ARHGEF16, ARRB2, ASPHD1, ATAT1, AXIN1, BAAT, BCAS3, BICRA, BTF3P12, CA5BP1, CAMTA2, CCNJ, CFAP69, CHPF, CLSPN, CNN2, CPED1, CPNE7, CREB5, CUZD1, DAPP1, DEPTOR, DNAL4, EAF2,
EFNB1, ENTPD5, ETV4, FBXW7, FPGS, GALNT14, GNAZ, GUSBP3, H2AC17, HCFC2, HDAC7, HERC6, HOXA1, HOXA4, HOXC13, IFI35, IL17RA, INF2, INPPL1, IRF1, JAM3, KATNIP, KIAA0319L, KMT5A, LOC390998,
LOC729164, LRRK1, LSM14B, LZTR1, MAN2C1, MAST3, MFSD6, MGP, MLYCD, MOSPD3, MRM1, MRNIP, MRPL28, MT1M, MXD3, NOCT, NOD1, PCOLCE, PER3, PGCKA1, PKD1L1-AS1, PLEKHF1, PRSS53, RAB4B, RAD54L2,
RELB, RIN1, RNF122, RPS17P5, RUSC2, SLC20A2, SLC3A2, SND1-IT1, SPEG, SRD5A3, STX5, SUZ12P1, TAP1, TBC1D8B, TEP1, TUBGCP5, USP19, USP20, VASH1, VWA1, XPNPEP3, ZMAT5, ZNF442, ZRSR2
